Organism: Homo sapiens
Source: Enrichr library LINCS L1000 Chem Pert
Set type: genes differentially expressed after treatment with a drug or compound
Resource: https://clue.io/

Up-regulated or higher (25):
- MEIS2 (Meis homeobox 2)
- SCGB2A1 (secretoglobin family 2A member 1)
- MUC16 (mucin 16, cell surface associated)
- GRK5 (G protein-coupled receptor kinase 5)
- DLK1 (delta like non-canonical Notch ligand 1)
- MAGEA6 (MAGE family member A6)
- SERPINB2 (serpin family B member 2)
- CYP4B1 (cytochrome P450 family 4 subfamily B member 1)
- HOXB2 (homeobox B2)
- NCAM1 (neural cell adhesion molecule 1)
- MTSS1 (MTSS I-BAR domain containing 1)
- PEG10 (paternally expressed 10)
- KRT4 (keratin 4)
- EMX2 (empty spiracles homeobox 2)
- MAGEA3 (MAGE family member A3)
- TSPAN7 (tetraspanin 7)
- EHD3 (EH domain containing 3)
- KIF5C (kinesin family member 5C)
- PRAME (PRAME nuclear receptor transcriptional regulator)
- RGCC (regulator of cell cycle)
- PLPP1 (phospholipid phosphatase 1)
- BLNK (B cell linker)
- MAGEA12 (MAGE family member A12)
- TBXA2R (thromboxane A2 receptor)
- KRT13 (keratin 13)

Down-regulated or lower (22):
SEH1L SOX9 TM4SF1 AZGP1 AREG TSPAN8 PLK1 FOSL1 MAFF LPL CA2 ITGA6 TFPI2 CHI3L1 SGK1 SLC26A3 PTP4A1 CXCL8 C6orf62 UPP1 IFI27 TFRC

Set: LJP006 BT20 3H-PD-0325901-10
